Berbamine_SW 1271
Homo sapiens, Harmonizome dataset Tahoe Therapeutics Tahoe 100M Perturbation Atlas

Berbamine perturbation in SW 1271 cell line (Tahoe Therapeutics)

Set type: drug perturbation
Association: gene-drug perturbation associations by differential expression of gene following drug perturbation
Measurement: gene expression by RNA-seq

Increased expression (100):
CEP250 DSCAM ZNF292 HNRNPH1 ARL15 NUMA1 SMAD3 SMYD3 RPL23 SRRM2 SQSTM1 MYH9 PHC3 PRRC2B NCEH1 MPRIP GOLGB1 VMP1 POLR2A TBC1D5 ABL1 SPG7 BRD2 SETD5 NF1
SON ZNF609 FNDC3B GLS2 HNRNPA2B1 APLP2 DYNC2H1 ZC3HAV1 TBC1D22A ARHGEF12 TENT2 ZBTB25 STK24 RALY SREK1 CELF1 ANKRD11 ARHGAP26 UBR4 SPTAN1 YBX3 IARS1 FNIP1 TRA2A NCOA6
GARS1 RABGAP1 BIRC3 NUP58 EIF1 SLC6A4 ERCC6L2 FBXW7 PPP6R3 RAD18 RB1CC1 ATM NAMPT EXOC6B CRIM1 YAP1 RBM39 ERGIC3 RALGAPA2 ZFAND6 MAPK14 GNS CCDC14 TM9SF4 BCAS3
HERC1 VTI1A TXNIP ARID1B BIRC6 AUH C2orf42 KDM6A DDX39B PRRC2C NFAT5 RAPGEF6 KTN1 RBM33 KIAA1958 OSMR ALS2 HLA-B PRPF8 SBF2 MTMR3 EPS8 NFKBIZ EIF4H BABAM2

Decreased expression (100):
- GAPDH (glyceraldehyde-3-phosphate dehydrogenase)
- VIM (vimentin)
- LDHA (lactate dehydrogenase A)
- TMSB10 (thymosin beta 10)
- HSP90B1 (heat shock protein 90 beta family member 1)
- PTMA (prothymosin alpha)
- ERC2 (ELKS/RAB6-interacting/CAST family member 2)
- ANXA2 (annexin A2)
- PHLDB2 (pleckstrin homology like domain family B member 2)
- GNAS (GNAS complex locus)
- HILPDA (hypoxia inducible lipid droplet associated)
- CANX (calnexin)
- TPT1 (tumor protein, translationally-controlled 1)
- PRKCA (protein kinase C alpha)
- HSPA5 (heat shock protein family A (Hsp70) member 5)
- HMGA2 (high mobility group AT-hook 2)
- CALM2 (calmodulin 2)
- BASP1 (brain abundant membrane attached signal protein 1)
- ANXA1 (annexin A1)
- ITGA2 (integrin subunit alpha 2)
- IGF2 (insulin like growth factor 2)
- CD44 (CD44 molecule (IN blood group))
- SLC38A2 (solute carrier family 38 member 2)
- CAV1 (caveolin 1)
- ARPC2 (actin related protein 2/3 complex subunit 2)
- KCNMA1 (potassium calcium-activated channel subfamily M alpha 1)
- RPLP0 (ribosomal protein lateral stalk subunit P0)
- IER3 (immediate early response 3)
- ERO1A (endoplasmic reticulum oxidoreductase 1 alpha)
- TANC2 (tetratricopeptide repeat, ankyrin repeat and coiled-coil containing 2)
- MAP4 (microtubule associated protein 4)
- SPOCK1 (SPARC (osteonectin), cwcv and kazal like domains proteoglycan 1)
- NDRG1 (N-myc downstream regulated 1)
- ENO1 (enolase 1)
- SEPTIN7 (septin 7)
- FTH1 (ferritin heavy chain 1)
- VCL (vinculin)
- MARCKS (myristoylated alanine rich protein kinase C substrate)
- MACF1 (microtubule actin crosslinking factor 1)
- PITPNC1 (phosphatidylinositol transfer protein cytoplasmic 1)
- SEMA3A (semaphorin 3A)
- VDAC1 (voltage dependent anion channel 1)
- RPS3 (ribosomal protein S3)
- TPM4 (tropomyosin 4)
- RAI14 (retinoic acid induced 14)
- NPAS2 (neuronal PAS domain protein 2)
- BPTF (bromodomain PHD finger transcription factor)
- ZBTB20 (zinc finger and BTB domain containing 20)
- RPS8 (ribosomal protein S8)
- CD55 (CD55 molecule (Cromer blood group))
- SH3KBP1 (SH3 domain containing kinase binding protein 1)
- HSPH1 (heat shock protein family H (Hsp110) member 1)
- MYO9A (myosin IXA)
- ITGA6 (integrin subunit alpha 6)
- S100A10 (S100 calcium binding protein A10)
- AGAP1 (ArfGAP with GTPase domain, ankyrin repeat and PH domain 1)
- NAP1L1 (nucleosome assembly protein 1 like 1)
- ADM (adrenomedullin)
- UBB (ubiquitin B)
- RAI1 (retinoic acid induced 1)
- DST (dystonin)
- DNER (delta/notch like EGF repeat containing)
- ABL2 (ABL proto-oncogene 2, non-receptor tyrosine kinase)
- RHEB (Ras homolog, mTORC1 binding)
- WWOX (WW domain containing oxidoreductase)
- MBNL1 (muscleblind like splicing regulator 1)
- BTG1 (BTG anti-proliferation factor 1)
- CENPF (centromere protein F)
- TBL1XR1 (TBL1X/Y related 1)
- NT5E (5'-nucleotidase ecto)
- IPO7 (importin 7)
- NUCKS1 (nuclear casein kinase and cyclin dependent kinase substrate 1)
- CFH (complement factor H)
- YWHAB (tyrosine 3-monooxygenase/tryptophan 5-monooxygenase activation protein beta)
- PNRC1 (proline rich nuclear receptor coactivator 1)
- PARD3 (par-3 family cell polarity regulator)
- IRF2BP2 (interferon regulatory factor 2 binding protein 2)
- LMAN1 (lectin, mannose binding 1)
- PODXL (podocalyxin like)
- AKAP12 (A-kinase anchoring protein 12)
- TUBA1B (tubulin alpha 1b)
- CALM1 (calmodulin 1)
- SERPINE2 (serpin family E member 2)
- PLOD2 (procollagen-lysine,2-oxoglutarate 5-dioxygenase 2)
- MAP3K2 (mitogen-activated protein kinase kinase kinase 2)
- CALR (calreticulin)
- GNB1 (G protein subunit beta 1)
- RBPJ (recombination signal binding protein for immunoglobulin kappa J region)
- THBS1 (thrombospondin 1)
- SPDL1 (spindle apparatus coiled-coil protein 1)
- SRGAP1 (SLIT-ROBO Rho GTPase activating protein 1)
- GPC6 (glypican 6)
- CAVIN1 (caveolae associated protein 1)
- PFN1 (profilin 1)
- CCAR1 (cell division cycle and apoptosis regulator 1)
- BAIAP2L1 (BAR/IMD domain containing adaptor protein 2 like 1)
- TRIO (trio Rho guanine nucleotide exchange factor)
- PTK2 (protein tyrosine kinase 2)
- ARHGAP18 (Rho GTPase activating protein 18)
- TBCA (tubulin folding cofactor A)
